Organism: Homo sapiens
Source: Enrichr library MCF7 Perturbations from GEO
Set type: genes differentially expressed in MCF7 cells after a perturbation
Resource: http://www.ncbi.nlm.nih.gov/geo/

Up-regulated or higher (371):
IRF7, MIR503HG, DAAM1, ZFP14, CCDC91, MBTD1, METTL3, PCOLCE, CATSPER2P1, ERO1A, SEMA4B, AKAP9, LOC100506266, NPIPB5, ZCCHC7, CIART, APBB3, ANP32A-IT1, CTHRC1, TUBB2B, THAP9, PPP1R3E, ST8SIA4, FRG1, RRAGD,
A1BG, CD1B, MYBPC2, ABCA5, ANKRD37, TMEM212, S100A7, ADORA2B, HILPDA, LOC100507625, ANGPTL4, TOP6BL, H4C10P, SMG1P5, TFAP2E, PYGL, SEPTIN10, ZNF277, LOC100190986, CENATAC, ARL17B, RBPJ, SNHG6, LOC151878, TMEM187,
SCG2, GARRE1, KRT15, TM4SF1, AMT, SMIM10L2B, HOXA5, VEGFA, FAM162A, FAM13A, KPNA5, TUBB7P, RASGRP1, C1orf220, GID4, ZNF517, CEP135, LOC284837, PROCR, GOLGA6L5P, PNRC1, FAM110C, C17orf58, TAS2R19, ZNF850,
ZNF791, CEP152, CXCR4, ERRFI1, KDM3A, ORAI3, POLR2J3, ANKRD46, BTG1, NEAT1, PRTFDC1, NOTCH2NLA, UPK1A, WEE1, CCDC122, ARLN, CMKLR2, ZNF514, MIR210HG, LOC729732, ITGB3BP, LOC348162, LOC400958, SMA4, IGFBP3,
LOC285074, PSMD6-AS2, ACTMAP, MKNK2, FOS, NDRG1, PFKFB4, ZP3, FAR2P2, MACROD1, ANG, CMC4, C8orf44, S100A2, APOBEC3C, LINC00115, POLR2J2, NPHP3, OVOS2P, JMY, HCG27, LOC100130642, HTR1A, TNFAIP8, C2orf80,
BBIP1, NUDT7, WASIR1, RPL23AP53, PTPN13, LINC00165, GUSBP3, MT-CO1, ATP8B1, ENO1, MYB, ZNF492, LINC00537, KLHL24, MED6, PGAP1, PP14571, HDHD5-AS1, NFATC2IP, ZNF329, SAMTOR, BHLHE40, LOC100507153, ADGRF2P, PTGR2,
BNIP3, PGLYRP2, SCML1, SYDE2, PFKFB3, CCDC107, RASA4, CFAP36, HBP1, SPAG4, LOC100506922, TRIM52, LOC100289049, NBPF12, BLNK, ZNF511, LOC100132147, FBXW12, LOC100131564, POFUT4, HNRNPU, PDK1, CCDC28A, SMCR5, MZT2B,
FSIP1, LOC100505622, MITD1, LOC100506847, LNX1, OTOGL, KCNG2, LOC100288985, LOC100272216, MTMR11, N4BP2L2, BNIP3L, LOC100507619, RALGPS2, EPB41L4A-AS1, OCM2, VLDLR, CSF2RB, SUZ12P1, PDCD6, TASL, GPR137B, LOC100289333, ANKZF1, SDHAF4,
MXD1, PLEKHA7, CIRSR, GAD1, OR2B2, LOC154761, NAPB, CCDC159, LOC286437, LOC100133315, CPT1C, NGLY1, ARSG, TAAR8, MIR21, KIAA1661, RASA4B, FAM161B, ZNF558, ZNF431, AGAP4, FLJ23519, ZNF624, KDM7A, ZNF738,
LOC100996255, GHET1, ADAMDEC1, IFITM1, C8orf58, TMEM256, IFT20, BOLA1, MALAT1, STON1, MAP3K8, CLK1, SAT1, HCFC1R1, MXI1, CREBRF, LGALS14, MIR181A2HG, DDB2, RBM14-RBM4, PGM1, CCN5, LOC100131607, CETN3, STC1,
PNPLA8, IFTAP, PMS2P9, S100A4, GTF2H3, SPOCK1, SPDYE1, TEX19, LOC114224, FAR2P1, THAP9-AS1, WSB1, IKBIP, OFD1, PSMA3-AS1, LOC100287529, SEPTIN7-DT, RSKR, COXFA4L3, KISS1R, LOC284513, PITX3, CEP95, PIP5KL1, RNF139-DT,
H2BC21, LOC100506090, EFNA3, NOL3, LOC100129406, ADAMTS3, EGLN1, ADA, LOC100128909, NRN1, TET1, LOC100510649, LINC01204, STBD1, DDIT4, ZNF321P, YPEL5, CSRP2, ACYP1, FLJ45482, LOC648556, GPR146, H2BC8, ENO2, GOLGA4,
ZFAND6, SLC26A4-AS1, RGPD2, OMD, PPFIA4, PNMA8A, LOC149684, C14orf93, DKFZP586I1420, HSCB, MANBA, FANK1, NUPR1, EFCAB7, TMEM225B, INSIG2, BTBD17, STC2, FTX, SERPINE1, CHMP2A, ZNF395, MORF4L2, ADM, EGR1,
GAPDHP62, ARRDC3, TDRD9, PTK2, CACNA2D2, AKAP10, SNAPC1, GPAT2, CBR4, RDM1, AHSA2P, VMP1, CCNG2, SRPX, MKRN1, ZBTB25, SPHKAP, LOC220729, PODNL1, MAFF, LOC100506856, LMO7DN, S100P, NAIP, ZNF367,
CKMT2-AS1, LOC286254, CFDP1, ZNF160, ALDOC, DMTF1, EFNA4, CYP2W1, PHYH, PRRT2, DCANP1, SPINK13, POGZ, LOC100128868, WDR54, NUDT12, RNASE4, AFMID, ZNF519, NPIPB3, MIR3976HG

Down-regulated or lower (228):
ABCB1, ABCC2, ABCG2, ACTRT3, ADRM1, AGO2, AGO3, AHRR, AKR1B10, AKR1C2, AKR1C3, ALDH3B2, ALKBH8, ANKRD36B, ANOS1, ANXA3, AOC1, AOX1, ARC, ASAH2B, ATP6V0E2-AS1, BRINP2, BRINP3, BRINP3-DT, C10orf62,
C3orf52, C8orf48, CALB2, CCDC86, CCL2, CCNT1, CDKN1A, CKM, CLDN1, CORT, CPLX1, CPN2, CTSD, CTSO, CXCL8, CYCS, CYP1B1, CYP20A1, DAP, DEPDC1-AS1, DFFB, DGKH, DNAJC3, EFEMP1, EFNB2,
EIF3C, EIF4G1, ELOVL4, ENC1, ENTPD7, EOGT, EPHA2, EPHX4, ETNK2, FAM111B, FAM169A, FAM222A, FAM43A, FEM1A, FGF13-AS1, FICD, FRMPD1, GHRH, GLUD2, GNAI1, GPAT3, GRHL3, GUCY1A2, GULP1, H3C12,
HEATR5A, HIPK1, HMOX1, HOXA-AS3, HOXC13, HS6ST2, HSPH1, IFRD1, IGFBPL1, IL1R1, INPP1, ITGA6, JAKMIP3, KBTBD8, KCNN2, KIF3A, KIR2DL5A, KLHL11, KNCN, KRT27, KRTAP4-9, KRTAP9-9, LINC00410, LINC01213, LINC02907,
LOC100130744, LOC100134445, LOC100288282, LOC100289775, LOC100290278, LOC100505478, LOC100505555, LOC100506828, LOC100507226, LOC100507328, LOC100509635, LOC101926996, LOC642533, LOC647323, LOC727916, LRRN1, MALRD1, MCOLN1, MEIS2, MEPCE, MGC16142, MGC2889, MIR22HG, MIR4500HG, MTMR10,
MUL1, NACC2, NAP1L2, NBEA, NCOA5, NEK3, NOL6, NPR3, NR5A2, OSGIN1, P2RY11, PAPSS2, PCDH19, PCDH9, PCDHB4, PCDHGA3, PDZK1, PGBD1, PGBD5, PGCKA1, PHACTR2, PKIA, PLA1A, PLK1, PLK2,
PMCH, PNMA3, POLR1G, POP1, PPP1R10, PPP3R1, PPTC7, PRIMA1, PRMT5-AS1, PRRT3, PSCA, PWWP3B, PXN, RBMXL1, RFPL2, RFPL3, RIOK2, RIOX1, RNF144A, RNF182, ROM1, RPRM, RRP7BP, RRP9, RRS1,
S1PR3, SCN3B, SEC61A1, SLC26A2, SLC41A2, SLC4A2, SLC52A2, SLC5A6, SLC7A11, SMIM13, SNAI1, SPAG1, SPRTN, SRD5A3-AS1, SRSF6, SRXN1, ST6GALNAC3, STARD13, STON2, STS, STXBP5, SUPT6H, SYNPR, TARP, TBC1D24,
TCN1, TDRD12, TEX14, TFAP2C, TIGAR, TLR2, TMEM192, TRIM35, TSKU, TTC13, UBN1, UGT2B17, UGT2B28, UHMK1, UPP1, URB2, UST, UTP20, VASN, WDCP, WNT8A, XK, YRDC, ZBTB42, ZBTB6,
ZCCHC2, ZFP69B, ZNF222

Gene set: anti-miR-21 oligos GSE52674 mcf7:226
Study: GSE52674
